OVOL2 (DataSet_01_313)
Homo sapiens, KnockTF

Method: differential expression after knockdown or knockout of a transcription factor or cofactor; direction is not given

Most changed genes, in the source's order (500):
SPRR2A, CRCT1, GJA10, SPRR2D, CSF3, ZSCAN31, PNMA2, SPRR2B, DEFB4A, SPRR1B, FAM131B, SPRR1A, DDIT4L, ZFP57, GSDMA, CCL2, PAQR5, PEG10, HORMAD1, CIDEA, CCDC152, MCOLN2, VENTXP1, RPL23AP32, LOXL4,
L1TD1, PPM1J, PDE4B, ATP12A, IL23A, TPPP3, PRSS36, PI3, FAM25A, LOC339788, IL13RA2, SPINK6, MNS1, PSG3, CSF2, NEAT1, SPAG4, SDK2, FAM174B, SPP1, BDH1, HOXC13, MMP9, ZFP14, PIRT,
C20orf203, INSL3, MT1G, MMP1, IGSF5, BATF, NRROS, S100A8, SGO1, AKR1B15, AKR1B10, PCP4L1, SPC25, MAB21L2, ANGPTL7, PI16, ST3GAL5, TMEM266, TSPAN7, EGR2, HSPB3, RPS15AP10, RLN1, CECR7, AFAP1L1,
KLF2, RANBP17, KCNE3, DRC3, NPTX1, OVGP1, RLN2, CCN3, CHRNA7, DGKG, NCF2, UCHL1, TENT4B, CRYM, CRIP2, GATA6, TBC1D28, KANK4, GLIPR1, RERGL, SULT2B1, CHRM4, TM4SF4, HPSE, CLSPN,
MFAP5, G0S2, LY6K, OR10C1, TMEM204, PRR16, OR51B4, HEY2, THNSL2, CYS1, SLC46A3, STON1, FAM90A10, CYP4X1, NAV3, ISG15, PTCHD4, BLID, SRGAP3, PDE1C, KCNQ1OT1, GSTM2P1, NTN5, IP6K3, SEMA3D,
ANKRD35, HHIP, S1PR1, PXDNL, IL19, EPGN, IFI27, EEF1A2, CHST2, GJA4, NTSR1, FUT2BP, S100A9, GPC4, TSPAN15, LOC100190986, ULK4, IFNK, ANKRD23, DUSP13B, BSPRY, AR, DYSF, MGLL, LRRC32,
ICAM2, CXCL1, CA11, GDPD3, MACF1, EQTN, H2BC1, HLA-DRA, TOX2, NCAPG, TIMP4, LOC338817, SLC1A3, ANXA2R, CES1P1, SPRR3, FZD10, FAR2, LOXL2, ALDH1A2, S1PR5, GYG2, ADA2, ANXA13, LAMA1,
SLCO4A1, LRRC4, PTCHD3, NUP210, DIO3OS, SPMAP2, ZNF702P, CCDC60, OVOL2, PTGS2, HYMAI, LOC100131366, FA2H, PCDH20, ICAM5, POU2AF3, MYEF2, PRINS, SLAMF7, NUF2, TRIML2, TXNIP, PBK, MMP2, TNFRSF18,
SLC30A2, GAMT, RHPN1, FAM81A, DLX4, TM4SF19, GPAT2, DRD4, ACOX2, TCEA3, GALNT15, S100A12, COLEC11, NEURL1, SERPINF1, KCNH8, LINC01559, SYT13, NDC80, MUC16, NCCRP1, FAM216B, SLC60A1, GATM, FAP,
MEGF6, CACNA1A, POPDC1-AS1, CYBRD1, GPR135, HOXC4, SBSN, LOC645431, PARP15, PPP1R1B, DEPDC1, GAL, KRT75, MMP21, IL7R, CEP55, CROCCP3, ZFP2, SGCE, LAMB4, LINC02902, KCNK12, CXCL5, MLLT6, TCP10L3,
CLU, ADPRH, IL1R2, HEG1, RPA4, GPNMB, PIF1, GTSE1, SSTR2, LOC400794, LOC283050, PACSIN1, BIRC5, DIRC3, DLGAP5, GDAP1, POPDC1, ADRA2C, TDRD12, PLXDC2, TMEM45B, HSF2BP, FLJ41941, SH2D5, LINC00597,
LAMB2P1, C4orf17, IGFBP4, SCAMP5, C1QL1, FSD1, ICA1, TBX2, ROBO4, MNX1, PARD6A, H1-1, IFI6, LOC154761, CHI3L2, SPTA1, RGS9, DKK4, LRP1, DEPDC1B, SELENOP, VIPR1, PLA2G2A, TGM4, CCNA2,
RUNX1-IT1, KRT6C, H2BC7, MRC2, KBTBD8, FAM138D, DSG1, SIGLEC6, SGCG, LOC100132356, SEC11C, HMMR, LOC100131564, ZNF829, CAMK2N2, CDC6, ORM1, ANXA10, MGC12916, ESCO2, WNT6, CDCA3, LOC283761, GRK4, SCTR,
LINGO2, LOC644246, IFI44L, CRLF1, SLC37A2, AGMAT, LOC402160, CEBPA, LOC158376, TAC3, KRT27, ALOX12, NPAP1, CH25H, ZNF280B, PSORS1C3, MYBL2, NOCT, KRT78, VCAN, CCNI2, HLF, ZNF22-AS1, GPR179, TCL1B,
SMAD6, ZNF483, ARHGAP29, LINC01011, CILP2, FMO6P, PPP1R12B, CELSR2, FES, ZFHX4, NKX6-2, ARG2, EFNB3, ZNF662, OR1K1, LOC100132111, LOC399815, KLHDC1, PAGE2, SPNS2, CDC20, COL1A2, CERKL, ZSCAN4, GAS2L3,
PRRX2, HJURP, CST9, GIMAP2, TRIP13, GALNT17, LOC442497, GDF1, MPV17L, LOC202181, MDN1, BUB1, DYDC1, SOSTDC1, SMDT1, LCP1, RGCC, FAT2, IFI44, CFHR3, KRT6A, LEFTY1, WDR4, SGO2, TACC3,
SMTN, TRAPPC6A, TAF15, NEK2, NATD1, RBL1, NOS2, TMPRSS11B, PF4V1, CD6, CORIN, KLHL24, ADAMTS17, SEPTIN7P2, MYLK, PRSS27, ATP2C2, COL13A1, S100A7, CRYBB2, FAM161B, GRPR, PTK7, DUOX2, VAT1L,
FER1L6, H2BC6, NFATC4, OAS1, CFH, ICAM4, LRRIQ1, SEPTIN5, GRAMD2A, CCNE2, PATL1, TEKT3, PKIA, SEMA6A, ZNF354A, UBE2T, DCN, MUSTN1, SGK2, IFNE, USH1G, H1-5, NRADDP, HES7, PKMYT1,
PI15, UBE2C, MFAP3L, SALL2, RBM12B-AS1, CD86, MYBL1, ADRA1B, SPOCK1, ZAR1L, SIX1, C5orf58, ZSCAN5B, KLHDC8B, C1QTNF12, CMBL, VENTX, KRT3, C1orf162, SKA3, UGT2B11, RNU4ATAC, CKAP2L, CDCA2, NKPD1,
IFIT1, RHCG, DIRAS2, TNS2, FN1, PTPRR, ZFR2, MIXL1, AMBP, SMC1B, LOC285796, ST6GALNAC5, LOC338963, SLC41A2, SERPINA3, GLP2R, ISYNA1, CLDN3, ZNF204P, HHLA1, PEG3, UPP1, ABHD3, ARHGAP31, SNAR-G1
